OPTN
Homo sapiens, Harmonizome dataset LINCS L1000 CMAP CRISPR Knockout Consensus Signatures

optineurin. This gene encodes the coiled-coil containing protein optineurin. Optineurin may play a role in normal-tension glaucoma and adult-onset primary open angle glaucoma. Optineurin interacts with adenovirus E3-14.7K protein and may utilize tumor necrosis factor-alpha or Fas-ligand pathways to mediate apoptosis, inflammation or vasoconstriction. Optineurin may also function in cellular morphogenesis and membrane trafficking, vesicle trafficking, and transcription activation through its interactions with the RAB8, huntingtin, and transcription factor IIIA proteins. Alternative splicing results in multiple transcript variants encoding the same protein. [provided by RefSeq, Jul 2008] (NCBI Entrez Gene Database, 10133)

Link: https://ncbi.nlm.nih.gov/gene/10133
Set type: gene perturbation
Association: gene-gene associations by differential expression of gene A following perturbation of gene B
Measurement: gene expression by L1000 assay

Increased expression (249):
RPS4Y1, ADI1, KDM5D, RAMP1, MEIS1, EIF1AY, CCL5, MAGEA3, BCHE, HBB, TRIB2, AQP3, SAMSN1, WNT5A, MUC16, CST7, MLPH, GZMA, NVL, WT1, XCL1, TGFB1I1, PBX1, MSLN, AMDHD2,
PRF1, CHP1, HOXB2, CCL4, COPS7A, CSTA, SRGN, SCGB1A1, BCL2A1, NELL2, FXYD3, SLC39A8, AMIGO2, SLC24A3, TGM2, RGS1, ABCC4, PCNA, MT1M, S100P, TPM2, GATA2, IL1R1, CNPY3, NNMT,
NKG7, GZMB, TMEM14B, GZMH, IRS2, BID, ITM2A, IDO1, PTK7, TSPAN4, GNLY, FTH1, KLRK1, SORD, CD3D, P4HA1, S100A9, SLC26A2, NR2F1, GINS1, UAP1, APMAP, HS2ST1, SLPI, SIK1,
GZMK, CSRP3, HOPX, DDX3Y, LAPTM4B, ABCF1, CYP4B1, MOXD1, AKR7A2, VCAM1, TBX3, ACP3, FOSL2, DEGS1, S100A2, SPON2, KLRB1, MMP19, RIN2, PRAME, SOX17, KMO, AQP9, ESR1, SEMA4C,
SPART, CITED2, C1QB, MOCOS, CRISP3, LTBP2, SVIL, FLOT1, BNIP3, ZMYM2, SFTPD, IL18RAP, MAF, CSF2RB, HSD11B1, EYA2, PRP4K, PODXL, KRT7, MMP7, IL2RB, TLN1, SLC25A11, SEMA3F, CTSW,
GUCY2C, HOMER2, CENPU, COL4A5, ECI2, IGFBP2, CFI, MBOAT7, ABHD6, PLCB1, PTMS, KAT2B, ITK, HSPA2, SERPINE2, ATG4B, GAS1, CD320, CDK14, LOXL1, PDGFRA, RASIP1, SLC2A4RG, APOC1, FCER1G,
KIFAP3, GPM6A, PDGFC, ADAM9, IFNG, FCGR3B, MMP10, HOXB6, CAV1, ZNF266, TEX30, PRSS21, BLTP2, SLC1A1, C1QA, COL7A1, EML3, ADRB2, CCNF, GCAT, CST3, GPNMB, CTSH, TCF21, TSEN2,
PRKD1, KANK2, NXT1, ZEB1, LAMA5, TSC22D3, FBXO28, C2, NXN, PTGER2, EIF3L, ENO2, CPA3, CD8A, YTHDF1, APOBEC3G, SAMM50, PSIP1, LPAR6, NSFL1C, CRNKL1, TPI1, CD2, PRKCQ, TFPI,
YARS1, RPL10A, SFTPC, CD40, DLEU1, ZBTB16, PDE4D, INTS6, MAGEA12, MAVS, ATXN10, CXCL9, CFLAR, DNAJC12, TCF25, TXNDC9, IGFBP3, RRBP1, SEMA3C, NQO1, SLC47A1, GSTA4, MIOS, KRT17, HS3ST3A1,
KPNA3, TBC1D8, JCHAIN, SPOCK2, DCT, DES, NR0B1, NEFH, COMT, LTBP1, CTSF, UCP2, CXCL1, FERMT2, COQ8A, CAMK2N1, ADARB1, FASN, FLNA, KLRF1, OGFOD3, GGA1, CCL20, RPL10

Decreased expression (250):
SPINK1, PEG10, NFKBIE, HMGCS1, PROM1, SC5D, CPE, TFF1, TCTA, AREG, SGCE, LGALS4, XIC, ABAT, DNTT, BEX1, CD200, TUBB2A, TTC39A, PRR7, CA2, ADD3, RNF128, FABP4, FHL1,
GAL, AGT, SIRT3, LGALS3BP, RBM47, CRK, MAP7, E2F2, HMGCS2, STC2, ITGA6, ACTB, GNAS, SERPINB5, SPATS2L, PELI1, ACKR3, TPBG, GPRC5B, TUBB2B, TMEM176B, H1-0, DCLK1, XPO7, MAPT,
S100A10, PBX3, KLF6, PTGER4, PCDH9, TPD52, BSPRY, CRYBG1, AZGP1, CDKN1A, PLK2, MAPRE2, ADM, PDZK1, KBTBD11, MYO5C, SYNE3, CA12, SH3TC1, EPB41L4B, KLF2, EXOC5, TAC1, SEC62, RAPGEF5,
TOX3, HOXC6, PTPRN2, RCAN1, DDR2, TRIM22, AKIRIN1, F2RL1, SOX9, PDCD4, RTN2, INSR, IRF1, GPC3, RTN4, EIF5, PLAGL1, PTHLH, IFI44L, YWHAH, UGT8, KIF1A, CTSZ, PDGFD, HACD3,
RASA4, IGSF1, FA2H, SOX11, CANX, PSD3, SOX4, THBS2, BLNK, ZFP36L2, BMP4, KLF7, CLCA4, CCNC, FGD6, IL17RB, KLF10, PLAAT3, ASCL1, RGS5, TAOK3, SV2C, ISL1, HSD17B2, MTUS1,
IRX5, CXCL12, TSPAN7, GAB2, SORL1, CX3CL1, ARHGAP44, ARHGAP32, PLSCR1, TDRD7, ST14, TFF3, EIF6, OLFML2B, MEOX2, MAN1A1, ARMCX3, MUC2, RHOBTB3, PRPH, GNA13, EEIG1, LRP2, GPA33, TFDP1,
PCP4, OXA1L, HIP1, ARMCX1, ZBTB43, GRB14, BICC1, CEBPG, OAS3, IFIT5, SWAP70, GCH1, OAS1, ABLIM1, EIF2S3, AKAP1, PRDX1, IGFBP6, ISG20, ASPH, ZKSCAN1, ITGA2, IFIT3, PLK1, TNFRSF10B,
SHOC2, KRT23, DIPK1A, STMN2, MYB, CLDN7, ZNF165, CFD, ABCB1, RAB11FIP1, CDA, B3GNT2, TSC22D2, ARSL, PPIF, FBXW7, DTX4, ISG15, EHHADH, YIPF5, ZBTB10, GOLM1, ENPP2, FN1, NTRK2,
EML4, HMOX1, VCAN, ELOVL2, FGF13, JPT1, APOD, AKR1B10, SUPV3L1, MCM2, SELL, TCF7L1, DDX21, TENT5A, RET, TMEM176A, SLC26A3, RTN1, SLC17A5, CDC42, MX1, IDI1, HSPA9, NHERF1, EFNA1,
GAB1, AQP1, CYB5R2, FLNB, TUBB3, CEACAM5, MMP2, JADE3, UCHL1, CRABP1, TG, NOLC1, PTBP3, CSRP2, NR3C2, ARMCX2, IFIT1, EZR, TNFAIP3, F12, MID1IP1, IQCK, LEF1, KCNJ16, USH1C
